# Diphenhydramine_SW 1271

Organism: Homo sapiens
Source: Harmonizome dataset Tahoe Therapeutics Tahoe 100M Perturbation Atlas
Set type: drug perturbation
Association: gene-drug perturbation associations by differential expression of gene following drug perturbation
Measurement: gene expression by RNA-seq

Diphenhydramine perturbation in SW 1271 cell line (Tahoe Therapeutics)

Increased expression (100):
- HSP90AA1 (heat shock protein 90 alpha family class A member 1)
- TOP2A (DNA topoisomerase II alpha)
- VIM (vimentin)
- FTH1 (ferritin heavy chain 1)
- ITGB1 (integrin subunit beta 1)
- TPX2 (TPX2 microtubule nucleation factor)
- NAMPT (nicotinamide phosphoribosyltransferase)
- YAP1 (Yes1 associated transcriptional regulator)
- ANKRD28 (ankyrin repeat domain 28)
- SMC4 (structural maintenance of chromosomes 4)
- MKI67 (marker of proliferation Ki-67)
- CENPF (centromere protein F)
- CD44 (CD44 molecule (IN blood group))
- CEP250 (centrosomal protein 250)
- ZNF292 (zinc finger protein 292)
- IGFBP3 (insulin like growth factor binding protein 3)
- HNRNPU (heterogeneous nuclear ribonucleoprotein U)
- TXNRD1 (thioredoxin reductase 1)
- CHD1 (chromodomain helicase DNA binding protein 1)
- KIF5B (kinesin family member 5B)
- BASP1 (brain abundant membrane attached signal protein 1)
- ERRFI1 (ERBB receptor feedback inhibitor 1)
- ITPR2 (inositol 1,4,5-trisphosphate receptor type 2)
- RBM39 (RNA binding motif protein 39)
- ANLN (anillin, actin binding protein)
- PDE4D (phosphodiesterase 4D)
- HSP90AB1 (heat shock protein 90 alpha family class B member 1)
- CKAP2 (cytoskeleton associated protein 2)
- CSNK1A1 (casein kinase 1 alpha 1)
- MYH9 (myosin heavy chain 9)
- DGKD (diacylglycerol kinase delta)
- YBX3 (Y-box binding protein 3)
- ECT2 (epithelial cell transforming 2)
- SGO2 (shugoshin 2)
- THSD4 (thrombospondin type 1 domain containing 4)
- DYNC1H1 (dynein cytoplasmic 1 heavy chain 1)
- XPO1 (exportin 1)
- TBC1D5 (TBC1 domain family member 5)
- MATR3 (matrin 3)
- HMMR (hyaluronan mediated motility receptor)
- UACA (uveal autoantigen with coiled-coil domains and ankyrin repeats)
- CKAP5 (cytoskeleton associated protein 5)
- MIS18BP1 (MIS18 binding protein 1)
- SPTBN1 (spectrin beta, non-erythrocytic 1)
- GOLGA4 (golgin A4)
- NPM1 (nucleophosmin 1)
- BUB1 (BUB1 mitotic checkpoint serine/threonine kinase)
- TOP2B (DNA topoisomerase II beta)
- STK24 (serine/threonine kinase 24)
- ASPM (assembly factor for spindle microtubules)
- KIAA1958 (KIAA1958)
- KIAA1328 (KIAA1328)
- DIAPH3 (diaphanous related formin 3)
- NAV2 (neuron navigator 2)
- ANKRD36 (ankyrin repeat domain 36)
- HNRNPA1 (heterogeneous nuclear ribonucleoprotein A1)
- ABL1 (ABL proto-oncogene 1, non-receptor tyrosine kinase)
- ELL2 (elongation factor for RNA polymerase II 2)
- EEF2 (eukaryotic translation elongation factor 2)
- HJURP (Holliday junction recognition protein)
- KIF23 (kinesin family member 23)
- CAPRIN1 (cell cycle associated protein 1)
- MAP3K20 (mitogen-activated protein kinase kinase kinase 20)
- SETD5 (SET domain containing 5)
- PDE8A (phosphodiesterase 8A)
- KIF4A (kinesin family member 4A)
- NCAPD2 (non-SMC condensin I complex subunit D2)
- SP3 (Sp3 transcription factor)
- RNF145 (ring finger protein 145)
- PTMS (parathymosin)
- CALM2 (calmodulin 2)
- SSR1 (signal sequence receptor subunit 1)
- NCOR1 (nuclear receptor corepressor 1)
- SYNE2 (spectrin repeat containing nuclear envelope protein 2)
- EIF4G2 (eukaryotic translation initiation factor 4 gamma 2)
- SPAG9 (sperm associated antigen 9)
- SEPTIN7 (septin 7)
- ARHGAP21 (Rho GTPase activating protein 21)
- YWHAZ (tyrosine 3-monooxygenase/tryptophan 5-monooxygenase activation protein zeta)
- PRKCE (protein kinase C epsilon)
- PPIL4 (peptidylprolyl isomerase like 4)
- VPS13C (vacuolar protein sorting 13 homolog C)
- CANX (calnexin)
- PPP4R4 (protein phosphatase 4 regulatory subunit 4)
- WDPCP (WD repeat containing planar cell polarity effector)
- NUCB2 (nucleobindin 2)
- HILPDA (hypoxia inducible lipid droplet associated)
- ATRN (attractin)
- SET (SET nuclear proto-oncogene)
- BIRC2 (baculoviral IAP repeat containing 2)
- BCLAF1 (BCL2 associated transcription factor 1)
- CNTRL (centriolin)
- SRSF11 (serine and arginine rich splicing factor 11)
- MBNL1 (muscleblind like splicing regulator 1)
- HSPD1 (heat shock protein family D (Hsp60) member 1)
- DERA (deoxyribose-phosphate aldolase)
- PTMA (prothymosin alpha)
- ASAP1 (ArfGAP with SH3 domain, ankyrin repeat and PH domain 1)
- FXR1 (FMR1 autosomal homolog 1)
- PRELID2 (PRELI domain containing 2)

Decreased expression (100):
- GAPDH (glyceraldehyde-3-phosphate dehydrogenase)
- HMGA2 (high mobility group AT-hook 2)
- TPT1 (tumor protein, translationally-controlled 1)
- KCNMA1 (potassium calcium-activated channel subfamily M alpha 1)
- ZSWIM6 (zinc finger SWIM-type containing 6)
- PLOD2 (procollagen-lysine,2-oxoglutarate 5-dioxygenase 2)
- INTS6 (integrator complex subunit 6)
- HIVEP2 (HIVEP zinc finger 2)
- PRKCA (protein kinase C alpha)
- SERPINE2 (serpin family E member 2)
- TMSB10 (thymosin beta 10)
- HSPA5 (heat shock protein family A (Hsp70) member 5)
- PMEPA1 (prostate transmembrane protein, androgen induced 1)
- LOC112694756 (uncharaterized LOC112694756)
- ZC3HAV1 (zinc finger CCCH-type containing, antiviral 1)
- SQSTM1 (sequestosome 1)
- GLS2 (glutaminase 2)
- N4BP2L2 (NEDD4 binding protein 2 like 2)
- PRR16 (proline rich 16)
- SLC38A2 (solute carrier family 38 member 2)
- ZBTB20 (zinc finger and BTB domain containing 20)
- MTHFD1L (methylenetetrahydrofolate dehydrogenase (NADP+ dependent) 1 like)
- RAI14 (retinoic acid induced 14)
- NEDD4L (NEDD4 like E3 ubiquitin protein ligase)
- EGR1 (early growth response 1)
- UBC (ubiquitin C)
- IGF2 (insulin like growth factor 2)
- PCED1B (PC-esterase domain containing 1B)
- AGAP1 (ArfGAP with GTPase domain, ankyrin repeat and PH domain 1)
- LDHA (lactate dehydrogenase A)
- HLA-B (major histocompatibility complex, class I, B)
- TIMP1 (TIMP metallopeptidase inhibitor 1)
- CD55 (CD55 molecule (Cromer blood group))
- NUFIP2 (nuclear FMR1 interacting protein 2)
- PTK2 (protein tyrosine kinase 2)
- PTPRK (protein tyrosine phosphatase receptor type K)
- AEBP2 (AE binding protein 2)
- PODXL (podocalyxin like)
- SPOCK1 (SPARC (osteonectin), cwcv and kazal like domains proteoglycan 1)
- GPC5 (glypican 5)
- COL5A1 (collagen type V alpha 1 chain)
- BMPR2 (bone morphogenetic protein receptor type 2)
- SH3KBP1 (SH3 domain containing kinase binding protein 1)
- PRSS23 (serine protease 23)
- RALY (RALY heterogeneous nuclear ribonucleoprotein)
- LPP (LIM domain containing preferred translocation partner in lipoma)
- RIGI (RNA sensor RIG-I)
- EGFR (epidermal growth factor receptor)
- ELOF1 (elongation factor 1)
- TANC2 (tetratricopeptide repeat, ankyrin repeat and coiled-coil containing 2)
- SLC25A37 (solute carrier family 25 member 37)
- DLGAP4 (DLG associated protein 4)
- BRIP1 (BRCA1 interacting DNA helicase 1)
- ITGAV (integrin subunit alpha V)
- HNRNPC (heterogeneous nuclear ribonucleoprotein C)
- NDRG1 (N-myc downstream regulated 1)
- SPDYA (speedy/RINGO cell cycle regulator family member A)
- JUN (Jun proto-oncogene, AP-1 transcription factor subunit)
- P4HA1 (prolyl 4-hydroxylase subunit alpha 1)
- DCBLD2 (discoidin, CUB and LCCL domain containing 2)
- ATG7 (autophagy related 7)
- FUS (FUS DNA/RNA binding protein)
- RAB1A (RAB1A, member RAS oncogene family)
- CEMIP2 (cell migration inducing hyaluronidase 2)
- CCND1 (cyclin D1)
- IARS1 (isoleucyl-tRNA synthetase 1)
- RPS6KA2 (ribosomal protein S6 kinase A2)
- ERCC6L2 (ERCC excision repair 6 like 2)
- SAMD4A (sterile alpha motif domain containing 4A)
- SEMA3A (semaphorin 3A)
- RABGAP1L (RAB GTPase activating protein 1 like)
- SLC4A7 (solute carrier family 4 member 7)
- SIK2 (salt inducible kinase 2)
- TIMP2 (TIMP metallopeptidase inhibitor 2)
- SDCCAG8 (SHH signaling and ciliogenesis regulator SDCCAG8)
- SMURF2 (SMAD specific E3 ubiquitin protein ligase 2)
- ITGA2 (integrin subunit alpha 2)
- EXT1 (exostosin glycosyltransferase 1)
- DPYD (dihydropyrimidine dehydrogenase)
- SIPA1L3 (signal induced proliferation associated 1 like 3)
- ATM (ATM serine/threonine kinase)
- IER3 (immediate early response 3)
- DST (dystonin)
- LRCH3 (leucine rich repeats and calponin homology domain containing 3)
- RABGEF1 (RAB guanine nucleotide exchange factor 1)
- SEMA3C (semaphorin 3C)
- BICD1 (BICD cargo adaptor 1)
- SOD2 (superoxide dismutase 2)
- PRH1 (proline rich protein HaeIII subfamily 1)
- SEC31A (SEC31 homolog A, COPII component)
- THBS1 (thrombospondin 1)
- ARB2A (ARB2 cotranscriptional regulator A)
- PAG1 (phosphoprotein membrane anchor with glycosphingolipid microdomains 1)
- CDCP1 (CUB domain containing protein 1)
- PTPRG (protein tyrosine phosphatase receptor type G)
- S100A10 (S100 calcium binding protein A10)
- NAV3 (neuron navigator 3)
- KIAA1671 (KIAA1671)
- CMIP (c-Maf inducing protein)
- UBE2H (ubiquitin conjugating enzyme E2 H)
